Organism: Homo sapiens
Source: Harmonizome dataset Tahoe Therapeutics Tahoe 100M Perturbation Atlas
Set type: drug perturbation
Association: gene-drug perturbation associations by differential expression of gene following drug perturbation
Measurement: gene expression by RNA-seq

Increased expression (100):
EEF2, SLC2A3, PCBP2, HSP90AA1, HSP90AB1, FTH1, MSN, MYH9, TXNIP, PCLO, ANLN, XPO1, P4HA1, RPL3, DDIT4, GBE1, UBA6, ESYT2, HNRNPA1, PDGFA, RPS3, PPFIBP1, BNIP3L, KTN1, TOP2A,
ARRDC3, SRRM2, NUP58, SET, LUC7L3, NDRG1, NIPA1, RPL21, ERRFI1, RPS2, HNRNPDL, ENO1, EIF5, TMF1, SSRP1, UACA, EEF1G, VEGFA, RBPJ, AKAP12, SERPINE1, NPM1, LGALS1, GOLGA4, HDGF,
EEF1A1, BRD2, PLIN2, FLNA, ZFP36L1, RPS17, RAB6A, PCM1, KDM6A, PTMS, TNS4, B2M, MKI67, PPME1, DSPP, PTEN, UBC, OPTN, RPS3A, MKRN1, EGLN1, CCT7, ZNF292, INSIG2, RACK1,
BHLHE40, RPS19, EIF4B, SFTPA2, PKM, FXR1, ENO2, RPS12, HNRNPUL2, CADM1, NBR1, POLR2B, ZNF160, KPNA2, RPS18, PNN, PPP1R15A, SRSF5, TPM3, CEP152, ATP1A4, CTSB, SF3A1, PPP2R5C, TLN1

Decreased expression (100):
- NKD1 (NKD inhibitor of Wnt signaling pathway 1)
- ROBO2 (roundabout guidance receptor 2)
- PDE4D (phosphodiesterase 4D)
- SYT1 (synaptotagmin 1)
- VCL (vinculin)
- CDH13 (cadherin 13)
- DCBLD2 (discoidin, CUB and LCCL domain containing 2)
- ACTG1 (actin gamma 1)
- LMO7 (LIM domain 7)
- EZR (ezrin)
- TPT1 (tumor protein, translationally-controlled 1)
- GMDS (GDP-mannose 4,6-dehydratase)
- IMMP2L (inner mitochondrial membrane peptidase subunit 2)
- RUNX1 (RUNX family transcription factor 1)
- CDK6 (cyclin dependent kinase 6)
- MYCBP2 (MYC binding protein 2)
- HNRNPA2B1 (heterogeneous nuclear ribonucleoprotein A2/B1)
- TNS3 (tensin 3)
- GAPDH (glyceraldehyde-3-phosphate dehydrogenase)
- SPATA13 (spermatogenesis associated 13)
- TAS2R14 (taste 2 receptor member 14)
- ACTN4 (actinin alpha 4)
- WWOX (WW domain containing oxidoreductase)
- SNTB1 (syntrophin beta 1)
- ZBTB20 (zinc finger and BTB domain containing 20)
- NAV2 (neuron navigator 2)
- CCND1 (cyclin D1)
- IARS1 (isoleucyl-tRNA synthetase 1)
- SLC38A2 (solute carrier family 38 member 2)
- SMYD3 (SET and MYND domain containing 3)
- MAML2 (mastermind like transcriptional coactivator 2)
- RPS24 (ribosomal protein S24)
- GNB1 (G protein subunit beta 1)
- ANKRD17 (ankyrin repeat domain 17)
- HDAC4 (histone deacetylase 4)
- ROBO1 (roundabout guidance receptor 1)
- FRMD5 (FERM domain containing 5)
- TCF12 (transcription factor 12)
- COBL (cordon-bleu WH2 repeat protein)
- TMEM123 (transmembrane protein 123)
- SKAP1 (src kinase associated phosphoprotein 1)
- ANKRD10 (ankyrin repeat domain 10)
- CDKAL1 (CDKAL1 threonylcarbamoyladenosine tRNA methylthiotransferase)
- DDX5 (DEAD-box helicase 5)
- ANXA2 (annexin A2)
- MTHFD1L (methylenetetrahydrofolate dehydrogenase (NADP+ dependent) 1 like)
- ATXN1 (ataxin 1)
- SEMA3A (semaphorin 3A)
- SMURF2 (SMAD specific E3 ubiquitin protein ligase 2)
- DLG1 (discs large MAGUK scaffold protein 1)
- HSPA5 (heat shock protein family A (Hsp70) member 5)
- BPTF (bromodomain PHD finger transcription factor)
- GCLC (glutamate-cysteine ligase catalytic subunit)
- FAF1 (Fas associated factor 1)
- SLC38A1 (solute carrier family 38 member 1)
- PHF14 (PHD finger protein 14)
- UGGT2 (UDP-glucose glycoprotein glucosyltransferase 2)
- DST (dystonin)
- VOPP1 (VOPP1 WW domain binding protein)
- DDX17 (DEAD-box helicase 17)
- LOC102724023 (glutamine amidotransferase class 1 domain containing 3B)
- MSI2 (musashi RNA binding protein 2)
- AOPEP (aminopeptidase O (putative))
- THOC2 (THO complex subunit 2)
- AK1 (adenylate kinase 1)
- DNAH14 (dynein axonemal heavy chain 14)
- FNDC3A (fibronectin type III domain containing 3A)
- MTAP (methylthioadenosine phosphorylase)
- MED13 (mediator complex subunit 13)
- DIAPH2 (diaphanous related formin 2)
- NF1 (neurofibromin 1)
- RBM39 (RNA binding motif protein 39)
- BCL2L1 (BCL2 like 1)
- JMJD1C (jumonji domain containing 1C)
- GRIK5 (glutamate ionotropic receptor kainate type subunit 5)
- TMEM163 (transmembrane protein 163)
- HLCS (holocarboxylase synthetase)
- ADGRL2 (adhesion G protein-coupled receptor L2)
- LPP (LIM domain containing preferred translocation partner in lipoma)
- MARCHF6 (membrane associated ring-CH-type finger 6)
- NAP1L1 (nucleosome assembly protein 1 like 1)
- HMGB1 (high mobility group box 1)
- PTMA (prothymosin alpha)
- RABGEF1 (RAB guanine nucleotide exchange factor 1)
- CMSS1 (cms1 ribosomal small subunit homolog)
- TMSB10 (thymosin beta 10)
- EHBP1 (EH domain binding protein 1)
- EXOC4 (exocyst complex component 4)
- ETNK1 (ethanolamine kinase 1)
- NCEH1 (neutral cholesterol ester hydrolase 1)
- ITFG1 (integrin alpha FG-GAP repeat containing 1)
- RAD51B (RAD51 paralog B)
- OSBPL3 (oxysterol binding protein like 3)
- ARIH1 (ariadne RBR E3 ubiquitin protein ligase 1)
- SH3D19 (SH3 domain containing 19)
- TRIO (trio Rho guanine nucleotide exchange factor)
- TRMT11 (tRNA methyltransferase 11)
- GPHN (gephyrin)
- KPNB1 (karyopherin subunit beta 1)
- APBB2 (amyloid beta precursor protein binding family B member 2)

Gene set: Osimertinib (mesylate)_SW480
Osimertinib (mesylate) perturbation in SW480 cell line (Tahoe Therapeutics)
